Organism: Rattus norvegicus
Source: Enrichr library TG GATES 2020
Set type: genes differentially expressed in rat or human cells and tissues after a compound
Resource: https://toxico.nibiohn.go.jp/english/

Genes (153):
Abhd3, Acot1, Acot2, Acsf2, Acsm2, Aig1, Aldh1a1, Aldh1a7, Apoa4, Arrdc3, Atp2b2, B3gnt2, Bhlhe40, Btg2, C18h5orf63, C1rl, Ca5b, Calr3, Cav2, Ccnb1, Ccnb2, Cct6a, Cd63, Cdc20, Cebpz,
Cidea, Cldn10, Col6a3, Cpt1a, Crat, Crem, Crot, Crybg2, Csad, Csrp1, Cxcl14, Cyfip2, Cyp26b1, Cyp2d4, Cyp2j4, Cyp4a1, Cyp51, Cyp8b1, Dcn, Dnajc12, Dusp1, Eci1, Ehhadh, Enc1, Ephx1,
Ero1b, Extl1, Fasn, Fdx2, Foxa3, G0s2, Gas5, Gclm, Gde1, Gfra1, Ggt5, Gpr108, Gpx2, Gsta3, Hadhb, Hdc, Hes6, Hibch, Hyls1, Icam1, Icoslg, Ifi27l2a, Ifi44, Igg-2a, Il33,
Impdh2, Inhba, Inhbe, Islr, Itga2b, Itga6, Jam3, Jun, Jund, Lgals2, Lgsn, LOC102546432, LOC102546992, LOC501038, Lonp2, Lox, Lyz2, Me1, Msmo1, Mup4l1, Nox4, Obp3, Osbpl3, Otub2, P2ry2,
Pabpc4, Paqr9, Pdgfrb, Per2, Pex11a, Phlda3, Pklr, Pkp4, Plin3, Ppm1k, Ppp1r14a, Ppp2r1b, Prcp, Pter, Rab30, Rbp1, Rgs16, RT1-CE5, Sdf2l1, Serpina7, Skil, Slc13a3, Slc17a1, Slc17a3, Slc22a8,
Slc25a25, Slc29a1, Slc30a1, Slc38a2, Slc43a1, Slc4a4, Slc6a6, Slco1a4, Slco1a6, Smim1, Sqle, Sult2a6, Thrsp, Timm21, Tmem37, Tnfrsf9, Tnfsf13, Tor3a, Txnrd1, Ubash3a, Ugdh, Ugp2, Ugt2b1, Ugt2b34l1, Vwa8,
Yeats4, Zfp385a, Zscan5b

Gene list: 7d CMP
